# NPRL3

Organism: Homo sapiens
Source: CM4AI KOLF21J CRISPRi Gene Perturbation Atlas, Harmonizome

Up-regulated genes (289):
ABCB1, ABO, ABR, ABRACL, ABTB2, ACRBP, ADAD2, ADAMTS15, ADAMTS4, ADRA2A, AFAP1L2, ANKRD53, APOA2, APOBEC3H, AQP3, ARHGEF15, ARL4A, ARL6IP1, ASPA, BCL2L10, BIK, BOD1L1, BRICD5, BTN3A3, BUB1,
C11orf16, C11orf96, C19orf85, C22orf42, C2orf72, C8orf90, CA6, CARNS1, CASP8, CBLC, CCDC17, CCDC200, CCR8, CCR9, CCT6A, CD200R1, CD7, CELF3, CENATAC, CEPT1, CER1, CFAP276, CFAP43, CFAP52, CHL1,
CHRNA5, CISH, CKS2, CLDN11, CLDN22, CLDN23, CLPSL1, COLEC10, COQ8B, COX4I2, CRY1, CRYBA4, CXorf58, CYS1, DBN1, DCAF4L2, DDB1, DEFB131B, DHX40, DMBX1, DNAAF8, DNAI2, DNPH1, DOCK8, DRC1,
DRC5, DRD2, EDN1, EPHB1, ESR1, ETNPPL, ETV7, FADS6, FAM163A, FBXO38, FCER1G, FER1L6, FGF23, FLT3, FOXJ1, FOXRED1, FUT6, GFY, GJA5, GJB1, GLIS1, GLYATL1B, GMFG, GOLGA6L7, GON7,
GPER1, GPR151, GPX8, HES7, HIRA, HLA-DOB, HMGCLL1, HMOX2, HNRNPA2B1, HSF2, HSPA1L, HSPB6, IFI6, IFIT1B, IL37, IL5, IRF4, IRX1, ITIH6, KCNE4, KCNJ13, KCNK5, KCNT1, KDM5B, KGD4,
KIAA1143, KLF1, KLF2, KLF9, KLK5, KLRK1, KYNU, LDB3, LIPF, LMF1, LOC124902436, LOC124906010, LOXL4, LSM14B, LTB4R2, LYNX1, MANSC4, MCHR2, MEIOB, MEIS2, METTL18, METTL25B, MGARP, MINAR2, MMP12,
MMP28, MMP3, MPL, MPP4, MPZ, MPZL2, MT1G, MT1H, MUC6, MVP, NCR3LG1, NGEF, NHLH1, NLRP3, NLRP6, NLRP7, NME8, NOL6, NR2F6, NTRK1, NUDT18, NXPH4, OIT3, OLFML1, P3H3,
PARP3, PAX2, PCDHA1, PCDHGA12, PCDHGA7, PCDHGB2, PCDHGB7, PDE7B, PDZD9, PGR, PHLDA1, PLA2G2A, PLG, PLIN1, PLPP6, POLR2M, PPP1R14D, PPP2R5B, PRDM6, PRSS53, PRTN3, PSMB1, PTCRA, PTX3, R3HDML,
RAD21L1, RARG, RECQL, REP15, RHEX, RHOJ, RIBC1, RNASE9, RNF39, ROBO4, RPS24, RSPH6A, SCGB3A1, SCIN, SCRT2, SERF1A, SFRP5, SFTPB, SIRPB1, SLC10A4, SLC11A1, SLC16A6, SLC22A24, SLC26A4, SLC46A3,
SLC5A7, SLC5A9, SLC6A13, SLC8A3, SLC9C2, SLITRK5, SMIM31, SMIM41, SMPD1, SNAP91, SOX21, SPEF2, SPHKAP, SPMAP1, SPMIP9, SPRY3, SRFBP1, SRGN, ST6GALNAC1, STARD6, STING1, STUB1, TAF9B, TAS2R42, TBCCD1,
TBXA2R, TCEAL7, TEKT5, TEX55, THEM4, TLE7, TLR4, TMEM190, TMEM238L, TMPRSS7, TNFSF4, TP53BP2, TRIM56, TRIM7, TSPAN8, TSSK6, TTLL12, TTLL9, TULP2, TYRP1, UBXN10, UNC13C, UPB1, UPK3B, UQCC6,
VEGFD, VTCN1, VWA7, WFDC13, WNK4, ZNF230, ZNF267, ZNF324B, ZNF425, ZNF518A, ZNF568, ZNF692, ZNF808, ZP2
